# CPC007 A375 24H-BRD-K27484191-10.0

Organism: Homo sapiens
Source: Enrichr library LINCS L1000 Chem Pert
Set type: genes differentially expressed after treatment with a drug or compound
Resource: https://clue.io/

Up-regulated or higher (100):
- ODR4 (odr-4 GPCR localization factor homolog)
- DLGAP2 (DLG associated protein 2)
- CASQ1 (calsequestrin 1)
- CHD8 (chromodomain helicase DNA binding protein 8)
- COPS7B (COP9 signalosome subunit 7B)
- TAF1A (TATA-box binding protein associated factor, RNA polymerase I subunit A)
- DDX31 (DEAD-box helicase 31)
- CYP51A1 (cytochrome P450 family 51 subfamily A member 1)
- NPAS2 (neuronal PAS domain protein 2)
- FAM131B (family with sequence similarity 131 member B)
- COPZ2 (coat protein complex I subunit zeta 2)
- CREBL2 (cAMP responsive element binding protein like 2)
- CHD7 (chromodomain helicase DNA binding protein 7)
- RRAGA (Ras related GTP binding A)
- CHMP4A (charged multivesicular body protein 4A)
- HNRNPAB (heterogeneous nuclear ribonucleoprotein A/B)
- ELAVL2 (ELAV like RNA binding protein 2)
- EDEM3 (ER degradation enhancing alpha-mannosidase like protein 3)
- CAPN10 (calpain 10)
- DDX28 (DEAD-box helicase 28)
- EIF5B (eukaryotic translation initiation factor 5B)
- REG1CP (regenerating family member 1 gamma, pseudogene)
- AFF1 (ALF transcription elongation factor 1)
- DAP (death associated protein)
- UGCG (UDP-glucose ceramide glucosyltransferase)
- COX7C (cytochrome c oxidase subunit 7C)
- NRF1 (nuclear respiratory factor 1)
- HUS1 (HUS1 checkpoint clamp component)
- MPC2 (mitochondrial pyruvate carrier 2)
- WDR7 (WD repeat domain 7)
- CACNG5 (calcium voltage-gated channel auxiliary subunit gamma 5)
- HOMER2 (homer scaffold protein 2)
- SLC27A3 (solute carrier family 27 member 3)
- IGFBP1 (insulin like growth factor binding protein 1)
- JPT2 (Jupiter microtubule associated homolog 2)
- CEP104 (centrosomal protein 104)
- CCND2 (cyclin D2)
- RTN3 (reticulon 3)
- H2BC4 (H2B clustered histone 4)
- P2RY13 (purinergic receptor P2Y13)
- SZRD1 (SUZ RNA binding domain containing 1)
- NR1H2 (nuclear receptor subfamily 1 group H member 2)
- COPS8 (COP9 signalosome subunit 8)
- RAD50 (RAD50 double strand break repair protein)
- IFT81 (intraflagellar transport 81)
- FRY (FRY microtubule binding protein)
- C11orf71 (chromosome 11 open reading frame 71)
- ENPP1 (ectonucleotide pyrophosphatase/phosphodiesterase 1)
- ERG (ETS transcription factor ERG)
- GPC4 (glypican 4)
- ITIH4 (inter-alpha-trypsin inhibitor heavy chain 4)
- NUDT21 (nudix hydrolase 21)
- PGRMC1 (progesterone receptor membrane component 1)
- HLTF (helicase like transcription factor)
- ATRX (ATRX chromatin remodeler)
- FOXC2 (forkhead box C2)
- CYLD (CYLD lysine 63 deubiquitinase)
- ASMTL-AS1 (ASMTL antisense RNA 1)
- ITGB5 (integrin subunit beta 5)
- APEH (acylaminoacyl-peptide hydrolase)
- GJB3 (gap junction protein beta 3)
- C1orf116 (chromosome 1 open reading frame 116)
- TCERG1 (transcription elongation regulator 1)
- EZH2 (enhancer of zeste 2 polycomb repressive complex 2 subunit)
- FOXO1 (forkhead box O1)
- AURKA (aurora kinase A)
- INKA2 (inka box actin regulator 2)
- GMFB (glia maturation factor beta)
- OMD (osteomodulin)
- AKR1B1 (aldo-keto reductase family 1 member B)
- HNF4G (hepatocyte nuclear factor 4 gamma)
- DDB2 (damage specific DNA binding protein 2)
- IGHM (immunoglobulin heavy constant mu)
- CDC14B (cell division cycle 14B)
- EI24 (EI24 autophagy associated transmembrane protein)
- ABCF2 (ATP binding cassette subfamily F member 2)
- UBE2C (ubiquitin conjugating enzyme E2 C)
- PRCP (prolylcarboxypeptidase)
- HUNK (hormonally up-regulated Neu-associated kinase)
- DKC1 (dyskerin pseudouridine synthase 1)
- APOE (apolipoprotein E)
- PRDM5 (PR/SET domain 5)
- MOG (myelin oligodendrocyte glycoprotein)
- ATP2B3 (ATPase plasma membrane Ca2+ transporting 3)
- P4HA2 (prolyl 4-hydroxylase subunit alpha 2)
- HMGA2 (high mobility group AT-hook 2)
- HACL2 (2-hydroxyacyl-CoA lyase 2)
- ARL4A (ARF like GTPase 4A)
- CYP4A11 (cytochrome P450 family 4 subfamily A member 11)
- LAMB4 (laminin subunit beta 4)
- TBC1D1 (TBC1 domain family member 1)
- PTK2B (protein tyrosine kinase 2 beta)
- UTP14A (UTP14A small subunit processome component)
- MTERF3 (mitochondrial transcription termination factor 3)
- ZNF821 (zinc finger protein 821)
- UBQLN2 (ubiquilin 2)
- CASP1 (caspase 1)
- ABI2 (abl interactor 2)
- ADAP1 (ArfGAP with dual PH domains 1)
- TAF4 (TATA-box binding protein associated factor 4)

Down-regulated or lower (71):
- AKR1C1 (aldo-keto reductase family 1 member C1)
- CRB1 (crumbs cell polarity complex component 1)
- ARTN (artemin)
- LSR (lipolysis stimulated lipoprotein receptor)
- ECPAS (Ecm29 proteasome adaptor and scaffold)
- ATP2A3 (ATPase sarcoplasmic/endoplasmic reticulum Ca2+ transporting 3)
- ERG (ETS transcription factor ERG)
- RADX (RPA1 related single stranded DNA binding protein, X-linked)
- CES3 (carboxylesterase 3)
- PUF60 (poly(U) binding splicing factor 60)
- RUVBL1 (RuvB like AAA ATPase 1)
- KCNN2 (potassium calcium-activated channel subfamily N member 2)
- G6PC2 (glucose-6-phosphatase catalytic subunit 2)
- CPNE6 (copine 6)
- ADM (adrenomedullin)
- ELAVL1 (ELAV like RNA binding protein 1)
- KIAA0319L (KIAA0319 like)
- CHD3 (chromodomain helicase DNA binding protein 3)
- HESX1 (HESX homeobox 1)
- GPATCH3 (G-patch domain containing 3)
- DNAH3 (dynein axonemal heavy chain 3)
- CHN2 (chimerin 2)
- ACTB (actin beta)
- IGF2R (insulin like growth factor 2 receptor)
- KDSR (3-ketodihydrosphingosine reductase)
- ZWINT (ZW10 interacting kinetochore protein)
- FOXO3 (forkhead box O3)
- ZWILCH (zwilch kinetochore protein)
- PSME2 (proteasome activator subunit 2)
- DLD (dihydrolipoamide dehydrogenase)
- RPAP1 (RNA polymerase II associated protein 1)
- GPATCH8 (G-patch domain containing 8)
- RPL23AP7 (ribosomal protein L23a pseudogene 7)
- NRXN2 (neurexin 2)
- MYL9 (myosin light chain 9)
- ZXDB (zinc finger X-linked duplicated B)
- PEBP1 (phosphatidylethanolamine binding protein 1)
- NPRL3 (NPR3 like, GATOR1 complex subunit)
- DCK (deoxycytidine kinase)
- IFRD1 (interferon related developmental regulator 1)
- COL4A3 (collagen type IV alpha 3 chain)
- RETREG2 (reticulophagy regulator family member 2)
- WASF3 (WASP family member 3)
- EBP (EBP cholestenol delta-isomerase)
- ATP5MJ (ATP synthase membrane subunit j)
- LINC01565 (long independently transcribed non-coding RNA 1565)
- CNTFR (ciliary neurotrophic factor receptor)
- NENF (neudesin neurotrophic factor)
- DUSP3 (dual specificity phosphatase 3)
- CSGALNACT2 (chondroitin sulfate N-acetylgalactosaminyltransferase 2)
- GATD3 (glutamine amidotransferase class 1 domain containing 3)
- EGFR (epidermal growth factor receptor)
- COMMD4 (COMM domain containing 4)
- CLN3 (CLN3 lysosomal/endosomal transmembrane protein, battenin)
- GTF2A2 (general transcription factor IIA subunit 2)
- SNHG20 (small nucleolar RNA host gene 20)
- COL10A1 (collagen type X alpha 1 chain)
- IGFALS (insulin like growth factor binding protein acid labile subunit)
- ASS1 (argininosuccinate synthase 1)
- IGF1R (insulin like growth factor 1 receptor)
- ZSWIM1 (zinc finger SWIM-type containing 1)
- FLT1 (fms related receptor tyrosine kinase 1)
- ZSCAN5A (zinc finger and SCAN domain containing 5A)
- DEGS1 (delta 4-desaturase, sphingolipid 1)
- POU4F3 (POU class 4 homeobox 3)
- BLOC1S1 (biogenesis of lysosomal organelles complex 1 subunit 1)
- CFAP410 (cilia and flagella associated protein 410)
- ARID4B (AT-rich interaction domain 4B)
- PRR5 (proline rich 5)
- TEFM (transcription elongation factor, mitochondrial)
- DENR (density regulated re-initiation and release factor)
